Mybl1 KO mouse GSE28025 sample 376
Mus musculus, Enrichr library Gene Perturbations from GEO

Study: GSE28025
Set type: genes differentially expressed after knockdown, knockout, mutation or overexpression of the named gene
Resource: http://www.ncbi.nlm.nih.gov/geo/

Up-regulated or higher (234):
1200015M12Rik, 1700013H16Rik, 4930447C04Rik, 6720475J19Rik, 8030474K03Rik, Actg1, Akap12, Alad, Aldh6a1, Aldh9a1, Amhr2, Atp10d, Atp5mk, Atp5pb, Atp6ap1, Atp6ap2, Atp6v0c, BC022960, BC094435, Bex1, Bex4, Bhlhb9, Brca2, Ccdc90b, Ccn2,
Ccnb3, Ccng1, Clk1, Col18a1, Col1a1, Col1a2, Col3a1, Col6a1, Col6a2, Col6a3, Coxfa4, Cpe, Creld2, Crisp1, Cst12, Cst3, Cstdc1, Ctnna1, Cyb5a, Cyb5r1, Dcaf8l, Ddx3x, Defb19, Dek, Dmrtc1c2,
Dmxl2, Dusp6, Dync1h1, E430010N07Rik, Eef1b2, Egr1, Emc7, Epcam, Erp44, Etfa, Evi5, Fam236e, Fat1, Fh1, Fkbp3, Fmr1nb, Fnbp1l, Fth1, Ftl1, Glo1, Gm10268, Gm10269, Gm10335, Gm1140, Gm12191,
Gm13363, Gm14226, Gm15085, Gm3150, Gm4076, Gm5805, Gm6402, Gm7334, Gpbp1, Grn, Gsta4, Gstp1, H2ac23, Hba-a2, Hbb-b1, Hexa, Hmgn1, Hmgn2-ps1, Hprt1, Hsp90ab1, Hspa5, Hspe1, Insl3, Ireb2, Iscu,
Islr, Klhl12, Kmt2c, Lamc3, Lamp2, LOC100048552, Magea5, Magea8, Mageb16, Malat1, Man2a1, Med12, Mgp, Mt1, Mt2, Mycbp2, Myl9, Ndufa1, Ndufb11, Nsfl1c, Nup93, Nxf3, Oat, Oaz1, Pbdc1,
Pcolce, Pdcd5, Pfn1, Pgrmc1, Pigp, Plbd1, Polr2k, Polr2l, Ppp2r1a, Pramel3d, Prdx1, Prim1, Prss50, Psmd14, Ptgr1, Ptma, Ptprv, Rab5a, Rbbp7, Rbmy, Rhox13, Rhox2a, Rnaset2b, Rock1, Rpl14,
Rpl14-ps1, Rpl17-ps10, Rpl21, Rpl22l1, Rpl23a, Rpl27, Rpl27a, Rpl28, Rpl31-ps12, Rpl32, Rpl34, Rpl35, Rpl36a, Rpl38, Rpl7, Rpl7a, Rpl9, Rps10, Rps15a, Rps18, Rps19, Rps20, Rps21, Rps23, Rps24,
Rps25, Rps27rt, Rps28, Rps29, Rps3a1, Rps6-ps4, Rps7, Scd2, Scml2, Selenok, Selenop, Sfr1, Sirt7, Slc18b1, Slc25a3, Slc52a3, Smdt1, Snhg6, Snx2, Acat2, Sparc, Sparcl1, Spink8, Srrm2, Strn3,
Sulf2, Tab3, Taf13, Taf7l, Tceal9, Tex13b, Tex15, Tex16, Tex18, Tipin, Tjp1, Tktl1, Tm9sf5, Tmem131, Tmem147, Tmem184a, Tmem87a, Tmsb4x, Trap1a, Trappc8, Trrap, Tsc22d1, Tsx, Tuba1b, Uba1y,
Ubc, Ube2a, Vbp1, Vnn1, Wfdc1, Wipf3, Wnk1, Xlr4c, Zfp518a

Down-regulated or lower (366):
Tubb5 Pex13 Cd99 Sh3gl3 Nxt1 Lrwd1 Diablo Ndufaf3 Haus4 Piwil1 Taf7l2 Ldha Adam2 Mta2 Cstf2t Drap1 Zfand4 Cers3 Ahcy Zc3h14 Sord Stk33 Ccdc136 Ddb1 Capza1
Cyct Gsta1 Sav1 Cct3 Syngr4 Nae1 Tcp1 Dnajb1 GM19420 Arpc2 Glt8d1 Sephs2 Ybx3 Pam16 Ssna1 1700019A02Rik Gk2 Swi5 Ptges3 Nek2 Cabcoco1 Meig1 Tmsb15l Kctd14 Sdhaf4
Fbp1 Naxe Cdc42ep3 Khdrbs1 Chtop Gabarap Cog6 Tmem70 Yeats4 Nup205 Ezh2 Sprtn Tdrg1 Pdcl2 Eno1b Cenpp H2-K1 4930579G24Rik Nup37 Aamp Mrpl24 H2az2 Rabl2 Cep20 Rexo5
Ppp1cc Tdrd5 1700029M20Rik Cct7 Ybx1 Cct8 Hormad1 Efhd2 Eid2 Cks2 Fam229b Crisp2 Cfap20 Stag3 Wfdc15a 1700006A11Rik Ybx2 Sycp2 Zbtb32 Cacybp Phpt1 Eif5a Rpl6 Sugp2 Srrt
Gm6788 Cntd1 Pdlim4 Hmga1b Rangrf Tmem97 Tmem50b Rhob H3f3b Psmc3ip Pebp1 Psmb7 Maged1 Rpl19 Hirip3 Psma2 Ttc21b Ndufb9 Coxfa4l3 Eif3i Fabp9 Cse1l Gps1 LOC100504949 Slc2a3
Tex101 4930442P07Rik Morf4l1 Gm13430 4930463O16Rik Med10 Pcgf5 LOC100047604 Pdhb D030056L22Rik Tuba3b Tomm6 Dnaja1 Pcna Dap3 Cct5 Chmp4b Pfdn6 Nol8 Gsta2 Arl6ip1 Bcap29 Psmd2 Ppil4 Ranbp1
Zmynd10 Psip1 Rps4l Nphp1 Dynlt2a3 Tmem107 Larp7 Hspa2 Ddt Tcea2 1700102P08Rik Mif4gd Gkap1 Nuf2 Ppm1m Trim28 Mmadhc Prmt1 Syce1 Cenpv Tuba3a Senp2 Mbtd1 Ndufv2 H2-L
Slc7a5 Nup62 St13 Mier3 Ap3s1 Birc2 Pttg1 Spcs1 Kdm3a 9330102E08Rik Polr2g Tcam1 Smc4 Atr Mlc1 Hdac1 Cfap36 Urb2 Lancl1 Dynlt1a Qrich1 Ptpn20 Pbk Parp12 Spp1
Ywhae Rsph3b Stard3nl Nme2 Kpna2 1700018B24Rik Hnrnph3 Pmpcb Ndufc1 Atp6v1g1 Calr H2ax B230214O09Rik Uba52 Akr1b1 Mroh4 Gm2a Taf9 B9d1 Gstt2 Tdrd9 Mcm7 Cep83os U2af1 Vdac3
Phkg2 Mtif2 Cox6b2 Pld6 Morn5 Piwil2 Znhit1 Atp5pd Akirin1 Ndufs2 Cdca8 1700001L05Rik Tcfl5 Ccp110 Tex30 Uqcrc1 Cox8c Hnrnpul1 Rp9 Me1 Spa17 Pdha2 Cox7b2 4930556A12Rik Morf4l1-ps1
Gpx4 Cst9 Dennd5a Sycp3 Cox4i1 Get3 Nup88 Clgn Calm3 Mboat2 Mov10l1 Calm2 Spint2 LOC100505088 Hnrnpu Hnrnpll Ruvbl2 Map1lc3a Ly6k Ncbp1 Sycp1 Eif1b B3galnt1 H1f10 Npm3-ps1
Ube2t Pcbp1 Cdc20 Psmd8 Banf1 1700006J14Rik Mael Erh Meiob 1700020N01Rik Capns1 Erdr1x Dazap1 Pwwp3a Uqcrb Stmn1 Pik3r4 Lamp1 Cklf Lyar Mrpl22 Rsph1 Nudc Psmd6 Ubb-ps
Rpl39l Snx1 Ddx4 Rpl26 Uba2 Mdc1 Vdac2 Ddx39a Rbmxl2 Gml2 Prc1 Ccnb2 Chordc1 Selenow Ift22 Tdrd12 Psma8 Ropn1l Elof1 H2ac18 Hsp90aa1 Ldhal6b 4921524J17Rik Cby1 Gstm5
Ube2s Chchd2 Gm2044 Bod1 Lrrc34 Taf9-ps Med23 Tagap1 Dynll1 Gm20621 Trim37 Dnah7b Fam216a Sh3glb1 Ppid Slc25a39 Gm16374 Mat2b Cct6a Snrpd2 Abhd14a Mrpl39 Spata4 Hsf5 Uqcrfs1
Phf7 Ndufa13 Eef1a1 Ankrd54 Id4 Acot7 Setx Spata33 Rnls Pabpc1 Wdr82 Tesmin Arl3 Ddx25 Cep43 Ldhc
